# atropine oxide-2216

Organism: Homo sapiens
Source: Harmonizome dataset CMAP Signatures of Differentially Expressed Genes for Small Molecules
Set type: small molecule perturbation
Association: gene-small molecule associations by differential expression of gene following small molecule perturbation
Measurement: gene expression by microarray

Increased expression (98):
- SLC48A1 (solute carrier family 48 member 1)
- CD6 (CD6 molecule)
- PATZ1 (POZ/BTB and AT hook containing zinc finger 1)
- EFNB3 (ephrin B3)
- GPR37 (G protein-coupled receptor 37)
- LRRFIP1 (LRR binding FLII interacting protein 1)
- PTGER3 (prostaglandin E receptor 3)
- VPS13B (vacuolar protein sorting 13 homolog B)
- SCAND2P (SCAN domain containing 2 pseudogene)
- NCAPH2 (non-SMC condensin II complex subunit H2)
- IL17RC (interleukin 17 receptor C)
- BCL6 (BCL6 transcription repressor)
- STAB1 (stabilin 1)
- VNN2 (vanin 2)
- ZC3H7B (zinc finger CCCH-type containing 7B)
- C8B (complement C8 beta chain)
- PCBP3 (poly(rC) binding protein 3)
- LRP12 (LDL receptor related protein 12)
- SEC24A (SEC24 homolog A, COPII component)
- CLTA (clathrin light chain A)
- PMS2P3 (PMS1 homolog 2, mismatch repair system component pseudogene 3)
- CCDC87 (coiled-coil domain containing 87)
- MBD2 (methyl-CpG binding domain protein 2)
- SH3BP2 (SH3 domain binding protein 2)
- FGF4 (fibroblast growth factor 4)
- YTHDC2 (YTH N6-methyladenosine RNA binding protein C2)
- STOML1 (stomatin like 1)
- BUB1 (BUB1 mitotic checkpoint serine/threonine kinase)
- RHOBTB2 (Rho related BTB domain containing 2)
- HBEGF (heparin binding EGF like growth factor)
- SLC25A30 (solute carrier family 25 member 30)
- ITGAM (integrin subunit alpha M)
- PDIA2 (protein disulfide isomerase family A member 2)
- DGCR8 (DGCR8 microprocessor complex subunit)
- RPS6KA6 (ribosomal protein S6 kinase A6)
- S100A8 (S100 calcium binding protein A8)
- MLN (motilin)
- FXYD5 (FXYD domain containing ion transport regulator 5)
- ITPR1 (inositol 1,4,5-trisphosphate receptor type 1)
- SLCO2A1 (solute carrier organic anion transporter family member 2A1)
- LOC100286895 (cell division cycle 27 homolog pseudogene)
- NPFF (neuropeptide FF-amide peptide precursor)
- SLC17A7 (solute carrier family 17 member 7)
- MBNL2 (muscleblind like splicing regulator 2)
- CXCL8 (C-X-C motif chemokine ligand 8)
- NF2 (NF2, moesin-ezrin-radixin like (MERLIN) tumor suppressor)
- MTCP1 (mature T cell proliferation 1)
- CD52 (CD52 molecule)
- ALDOB (aldolase, fructose-bisphosphate B)
- KCTD12 (potassium channel tetramerization domain containing 12)
- TNFRSF25 (TNF receptor superfamily member 25)
- ARAP1 (ArfGAP with RhoGAP domain, ankyrin repeat and PH domain 1)
- FYB1 (FYN binding protein 1)
- CDH8 (cadherin 8)
- LYZ (lysozyme)
- TSPAN9 (tetraspanin 9)
- ZNF235 (zinc finger protein 235)
- NME5 (NME/NM23 family member 5)
- SMIM14 (small integral membrane protein 14)
- SOAT2 (sterol O-acyltransferase 2)
- GK3 (glycerol kinase 3)
- NUP188 (nucleoporin 188)
- RHBG (Rh family B glycoprotein)
- DRD1 (dopamine receptor D1)
- OCA2 (OCA2 melanosomal transmembrane protein)
- CASP10 (caspase 10)
- TRD (T cell receptor delta locus)
- FBXO31 (F-box protein 31)
- PGR (progesterone receptor)
- CEACAM3 (CEA cell adhesion molecule 3)
- RAD54L2 (RAD54 like 2)
- RUNX1 (RUNX family transcription factor 1)
- P2RY1 (purinergic receptor P2Y1)
- GGT1 (gamma-glutamyltransferase 1)
- RPL10L (ribosomal protein L10 like)
- GOLGA2P5 (GOLGA2 pseudogene 5)
- NDUFAF5 (NADH:ubiquinone oxidoreductase complex assembly factor 5)
- ADH1A (alcohol dehydrogenase 1A (class I), alpha polypeptide)
- SNED1 (sushi, nidogen and EGF like domains 1)
- ZNF862 (zinc finger protein 862)
- ATOSB (atos homolog B)
- ASPHD1 (aspartate beta-hydroxylase domain containing 1)
- HEY1 (hes related family bHLH transcription factor with YRPW motif 1)
- H6PD (hexose-6-phosphate dehydrogenase/glucose 1-dehydrogenase)
- SKP2 (S-phase kinase associated protein 2)
- OXCT2 (3-oxoacid CoA-transferase 2)
- LCOR (ligand dependent nuclear receptor corepressor)
- TMT1A (thiol methyltransferase 1A)
- NOX1 (NADPH oxidase 1)
- LCMT2 (leucine carboxyl methyltransferase 2)
- IL18 (interleukin 18)
- TIMP3 (TIMP metallopeptidase inhibitor 3)
- NTRK2 (neurotrophic receptor tyrosine kinase 2)
- PVR (PVR cell adhesion molecule)
- ABCC3 (ATP binding cassette subfamily C member 3)
- H4C5 (H4 clustered histone 5)
- VPS9D1 (VPS9 domain containing 1)
- TFAP2A (transcription factor AP-2 alpha)

Decreased expression (99):
ACBD4, ALPK1, APOLD1, B3GALT4, B3GNT3, BMAL2, C5AR2, CACNA1H, CATSPERZ, CCDC121, CDK20, CDON, CHAC1, CLCN5, CLCN6, CRELD1, CYP2B7P, CYP4F11, DDX31, DGAT1, DNAJA4, DNAJB2, DOK5, ELSPBP1, ETNK2,
FBXL7, FLJ11710, FOXN2, GADD45G, GNG7, GSTM5, GTF2A1, H1-3, H2AC16, H3C6, H4C1, IFNAR1, KDM8, KLF3, KLHL25, KLK5, KRT15, LHX1, LRCH1, LRIG1, MAST3, MCC, METTL2B, MFSD11, MITF,
MRPL41, MTA2, MYOZ1, NDE1, NIPAL2, NOL10, NPIPB3, OR7E47P, OSMR, OVGP1, PACS1, PCDHGB5, PIP5K1C, PITPNM1, PLAC1, POLL, PRKAB2, RGP1, RNF2, SAYSD1, SCN1B, SERPINE2, SERPINF1, SIGLEC15, SIPA1,
SKI, SLC43A1, SLC66A1, SPACA9, SPON2, STAB2, STAG3L1, STRA6, STX1A, TBX19, TMCC2, TNS2, TOP6BL, TPST2, TRAPPC14, TTC33, VEGFB, WDR76, WNT10B, XRCC2, ZNF204P, ZNF41, ZNF574, ZNF747
